Organism: Homo sapiens
Source: Enrichr library LINCS L1000 Chem Pert
Set type: genes differentially expressed after treatment with a drug or compound
Resource: https://clue.io/

Up-regulated or higher (46):
FOLH1, SLC12A2, IFIT1, EGFR, STEAP1, IFIT3, TTC3, IFI27, MAFF, BBX, INTS3, IGKC, WT1, HDGFL3, SPINT2, SH3BGRL, HERC5, BHLHE41, PRNP, CD58, GMPR, CST4, LCN2, ENC1, IGF1R,
GSTZ1, SOX9, F2RL1, NKX3-1, MMP7, IFI44L, MX1, TNFSF10, IGF1, CEACAM6, CDH11, MSRB2, TSPAN8, CST1, MME, PDZK1IP1, PNMA8A, ENPP1, BNIP3L, SEMA3C, ISG15

Down-regulated or lower (38):
- ABCC5 (ATP binding cassette subfamily C member 5)
- AGT (angiotensinogen)
- ANP32A (acidic nuclear phosphoprotein 32 family member A)
- BIRC5 (baculoviral IAP repeat containing 5)
- CCNA2 (cyclin A2)
- CCNF (cyclin F)
- CDC20 (cell division cycle 20)
- CDC25B (cell division cycle 25B)
- CDK1 (cyclin dependent kinase 1)
- CDKN3 (cyclin dependent kinase inhibitor 3)
- CENPA (centromere protein A)
- CRIP2 (cysteine rich protein 2)
- ELOVL2 (ELOVL fatty acid elongase 2)
- EZR (ezrin)
- FABP7 (fatty acid binding protein 7)
- H2BC8 (H2B clustered histone 8)
- HACD3 (3-hydroxyacyl-CoA dehydratase 3)
- KIF20A (kinesin family member 20A)
- LPL (lipoprotein lipase)
- NFIB (nuclear factor I B)
- PBK (PDZ binding kinase)
- PLK1 (polo like kinase 1)
- PRMT1 (protein arginine methyltransferase 1)
- RAD21 (RAD21 cohesin complex component)
- S100A10 (S100 calcium binding protein A10)
- SCARB2 (scavenger receptor class B member 2)
- SDC2 (syndecan 2)
- ST6GAL1 (ST6 beta-galactoside alpha-2,6-sialyltransferase 1)
- TIAM1 (TIAM Rac1 associated GEF 1)
- TM4SF1 (transmembrane 4 L six family member 1)
- TMPO (thymopoietin)
- TOP2A (DNA topoisomerase II alpha)
- TPX2 (TPX2 microtubule nucleation factor)
- TSPAN7 (tetraspanin 7)
- UBE2C (ubiquitin conjugating enzyme E2 C)
- UBE2S (ubiquitin conjugating enzyme E2 S)
- UCP2 (uncoupling protein 2)
- YKT6 (YKT6 vesicular SNARE protein)

Gene list: LJP006 HEPG2 24H-palbociclib-3.33
